# haloperidol-4678

Organism: Homo sapiens
Source: Harmonizome dataset CMAP Signatures of Differentially Expressed Genes for Small Molecules
Set type: small molecule perturbation
Association: gene-small molecule associations by differential expression of gene following small molecule perturbation
Measurement: gene expression by microarray

Increased expression (98):
- MYL10 (myosin light chain 10)
- TTLL3 (tubulin tyrosine ligase like 3)
- NR4A1 (nuclear receptor subfamily 4 group A member 1)
- PSMB1 (proteasome 20S subunit beta 1)
- CARD10 (caspase recruitment domain family member 10)
- TLN2 (talin 2)
- SPTBN5 (spectrin beta, non-erythrocytic 5)
- PARP8 (poly(ADP-ribose) polymerase family member 8)
- GPR37L1 (G protein-coupled receptor 37 like 1)
- PRKCE (protein kinase C epsilon)
- PGLYRP4 (peptidoglycan recognition protein 4)
- THPO (thrombopoietin)
- FBXW10B (F-box and WD repeat domain containing 10B)
- CDH8 (cadherin 8)
- TRIM2 (tripartite motif containing 2)
- PTGDS (prostaglandin D2 synthase)
- BORCS6 (BLOC-1 related complex subunit 6)
- NUP54 (nucleoporin 54)
- ASPHD1 (aspartate beta-hydroxylase domain containing 1)
- HUWE1 (HECT, UBA and WWE domain containing E3 ubiquitin protein ligase 1)
- GPM6A (glycoprotein M6A)
- SPINK2 (serine peptidase inhibitor Kazal type 2)
- ZFP36L2 (ZFP36 like 2 zinc finger CCCH-type)
- GZMK (granzyme K)
- PCDHGB5 (protocadherin gamma subfamily B, 5)
- ZNF334 (zinc finger protein 334)
- ING1 (inhibitor of growth family member 1)
- ZHX3 (zinc fingers and homeoboxes 3)
- TXK (TXK tyrosine kinase)
- PRDM2 (PR/SET domain 2)
- ZNF484 (zinc finger protein 484)
- MRC2 (mannose receptor C-type 2)
- ST8SIA3 (ST8 alpha-N-acetyl-neuraminide alpha-2,8-sialyltransferase 3)
- CD82 (CD82 molecule)
- PRKCA (protein kinase C alpha)
- ACSM3 (acyl-CoA synthetase medium chain family member 3)
- COL1A1 (collagen type I alpha 1 chain)
- B3GALT1 (beta-1,3-galactosyltransferase 1)
- ANKRD2 (ankyrin repeat domain 2)
- ATF6B (activating transcription factor 6 beta)
- RBFOX1 (RNA binding fox-1 homolog 1)
- SULT2B1 (sulfotransferase family 2B member 1)
- PTPRCAP (protein tyrosine phosphatase receptor type C associated protein)
- EGR1 (early growth response 1)
- RPS3A (ribosomal protein S3A)
- KLF6 (KLF transcription factor 6)
- RGS12 (regulator of G protein signaling 12)
- PATZ1 (POZ/BTB and AT hook containing zinc finger 1)
- SLA (Src like adaptor)
- FZR1 (fizzy and cell division cycle 20 related 1)
- SPTB (spectrin beta, erythrocytic)
- CACYBP (calcyclin binding protein)
- FDPS (farnesyl diphosphate synthase)
- POM121L9P (POM121 transmembrane nucleoporin like 9, pseudogene)
- KLHL22 (kelch like family member 22)
- FGL1 (fibrinogen like 1)
- GLP1R (glucagon like peptide 1 receptor)
- PDCD2 (programmed cell death 2)
- DGKA (diacylglycerol kinase alpha)
- IZUMO4 (IZUMO family member 4)
- NUPR1 (nuclear protein 1, transcriptional regulator)
- PMFBP1 (polyamine modulated factor 1 binding protein 1)
- PTCRA (pre T cell antigen receptor alpha)
- GTPBP1 (GTP binding protein 1)
- LIPG (lipase G, endothelial type)
- SIGLEC8 (sialic acid binding Ig like lectin 8)
- EMID1 (EMI domain containing 1)
- CNNM4 (cyclin and CBS domain divalent metal cation transport mediator 4)
- C4BPA (complement component 4 binding protein alpha)
- STX7 (syntaxin 7)
- NF1 (neurofibromin 1)
- PLEKHS1 (pleckstrin homology domain containing S1)
- KIF1A (kinesin family member 1A)
- FGFR1 (fibroblast growth factor receptor 1)
- MYH3 (myosin heavy chain 3)
- TIMELESS (timeless circadian regulator)
- PAK4 (p21 (RAC1) activated kinase 4)
- ZNF223 (zinc finger protein 223)
- SAA3P (serum amyloid A3, pseudogene)
- NEK9 (NIMA related kinase 9)
- HAMP (hepcidin antimicrobial peptide)
- PQBP1 (polyglutamine binding protein 1)
- TRIM31 (tripartite motif containing 31)
- HPSE2 (heparanase 2 (inactive))
- LDLR (low density lipoprotein receptor)
- PTGIR (prostaglandin I2 receptor)
- SRSF5 (serine and arginine rich splicing factor 5)
- LMNA (lamin A/C)
- PROX1 (prospero homeobox 1)
- EGFL7 (EGF like domain multiple 7)
- ADRB3 (adrenoceptor beta 3)
- PDE10A (phosphodiesterase 10A)
- HEATR6 (HEAT repeat containing 6)
- ZNF407 (zinc finger protein 407)
- SLC6A20 (solute carrier family 6 member 20)
- SEMA4F (ssemaphorin 4F)
- PAX2 (paired box 2)
- PTBP3 (polypyrimidine tract binding protein 3)

Decreased expression (97):
- CHML (CHM like Rab escort protein)
- FMO4 (flavin containing dimethylaniline monoxygenase 4)
- EDN1 (endothelin 1)
- BEX1 (brain expressed X-linked 1)
- HOXA7 (homeobox A7)
- ACADS (acyl-CoA dehydrogenase short chain)
- HAUS6 (HAUS augmin like complex subunit 6)
- HSPA1L (heat shock protein family A (Hsp70) member 1 like)
- POMT2 (protein O-mannosyltransferase 2)
- MED31 (mediator complex subunit 31)
- NPFFR1 (neuropeptide FF receptor 1)
- PPP4R3B (protein phosphatase 4 regulatory subunit 3B)
- GABRA2 (gamma-aminobutyric acid type A receptor subunit alpha2)
- ZNF141 (zinc finger protein 141)
- PRB3 (proline rich protein BstNI subfamily 3)
- RIN1 (Ras and Rab interactor 1)
- SCG2 (secretogranin II)
- PATJ (PATJ crumbs cell polarity complex component)
- FAM186A (family with sequence similarity 186 member A)
- ACADSB (acyl-CoA dehydrogenase short/branched chain)
- H3C11 (H3 clustered histone 11)
- ANXA2P3 (annexin A2 pseudogene 3)
- METTL8 (methyltransferase 8, tRNA N3-cytidine)
- KLHL3 (kelch like family member 3)
- CRYBB2P1 (crystallin beta B2 pseudogene 1)
- REM1 (RRAD and GEM like GTPase 1)
- ZNF480 (zinc finger protein 480)
- MYOZ3 (myozenin 3)
- NOL10 (nucleolar protein 10)
- MTERF4 (mitochondrial transcription termination factor 4)
- LMTK1 (lemur tail kinase 1)
- CRYGC (crystallin gamma C)
- PLD2 (phospholipase D2)
- GSTCD (glutathione S-transferase C-terminal domain containing)
- PTK6 (protein tyrosine kinase 6)
- LRP3 (LDL receptor related protein 3)
- CRYBA2 (crystallin beta A2)
- RPH3AL (rabphilin 3A like (without C2 domains))
- SCN1B (sodium voltage-gated channel beta subunit 1)
- WDR25 (WD repeat domain 25)
- MUC3A (mucin 3A, cell surface associated)
- SLITRK5 (SLIT and NTRK like family member 5)
- POLL (DNA polymerase lambda)
- FAM110B (family with sequence similarity 110 member B)
- ZBTB33 (zinc finger and BTB domain containing 33)
- TCTN2 (tectonic family member 2)
- EGLN3 (egl-9 family hypoxia inducible factor 3)
- METTL16 (methyltransferase 16, RNA N6-adenosine)
- CFD (complement factor D)
- BDKRB1 (bradykinin receptor B1)
- ABCB8 (ATP binding cassette subfamily B member 8)
- AGT (angiotensinogen)
- SCEL (sciellin)
- RGCC (regulator of cell cycle)
- CLIC3 (CLIC family member 3)
- AFAP1 (actin filament associated protein 1)
- PIK3R2 (phosphoinositide-3-kinase regulatory subunit 2)
- BCL2A1 (BCL2 related protein A1)
- URM1 (ubiquitin related modifier 1)
- SYNGR3 (synaptogyrin 3)
- MRPL44 (mitochondrial ribosomal protein L44)
- ATG16L1 (autophagy related 16 like 1)
- DBR1 (debranching RNA lariats 1)
- ACTR3B (actin related protein 3B)
- CISH (cytokine inducible SH2 containing protein)
- SKI (SKI proto-oncogene)
- CMKLR2 (chemerin chemokine-like receptor 2)
- CLCN6 (Cl-/H+ antiporter 6)
- ARL14 (ARF like GTPase 14)
- CDH7 (cadherin 7)
- GPC3 (glypican 3)
- ZNF816 (zinc finger protein 816)
- SPINK1 (serine peptidase inhibitor Kazal type 1)
- GTF2A1 (general transcription factor IIA subunit 1)
- FAM222B (family with sequence similarity 222 member B)
- SCML2 (Scm polycomb group protein like 2)
- TAP1 (transporter 1, ATP binding cassette subfamily B member)
- FAAP100 (FA core complex associated protein 100)
- ZNF813 (zinc finger protein 813)
- SETMAR (SET and mariner transposase domain methyltransferase)
- NKX3-2 (NK3 homeobox 2)
- CLSPN (claspin)
- RSPH14 (radial spoke head 14 homolog)
- FKBP1B (FKBP prolyl isomerase 1B)
- TGFBI (transforming growth factor beta induced)
- MCMBP (minichromosome maintenance complex binding protein)
- PCOTH (prostate and testis expressed opposite C1QTNF9B and MIPEP)
- CNR2 (cannabinoid receptor 2)
- DDX60 (DExD/H-box helicase 60)
- RNPEPL1 (arginyl aminopeptidase like 1)
- BTBD8 (BTB domain containing 8)
- ZCWPW1 (zinc finger CW-type and PWWP domain containing 1)
- DDX54 (DEAD-box helicase 54)
- SOBP (sine oculis binding protein homolog)
- HOXA6 (homeobox A6)
- H1-3 (H1.3 linker histone, cluster member)
- KRT20 (keratin 20)
